LJP005 A549 24H-pelitinib-10
Homo sapiens, Enrichr library LINCS L1000 Chem Pert

Set type: genes differentially expressed after treatment with a drug or compound
Resource: https://clue.io/

Up-regulated or higher (100):
- AK4 (adenylate kinase 4)
- ALDOC (aldolase, fructose-bisphosphate C)
- AMDHD2 (amidohydrolase domain containing 2)
- ASAH1 (N-acylsphingosine amidohydrolase 1)
- ASNS (asparagine synthetase (glutamine-hydrolyzing))
- ATF4 (activating transcription factor 4)
- ATP6AP1 (ATPase H+ transporting accessory protein 1)
- BTN3A2 (butyrophilin subfamily 3 member A2)
- CASP10 (caspase 10)
- CCNG1 (cyclin G1)
- CD36 (CD36 molecule (CD36 blood group))
- CDK5RAP3 (CDK5 regulatory subunit associated protein 3)
- CDKN1A (cyclin dependent kinase inhibitor 1A)
- CPVL (carboxypeptidase vitellogenic like)
- CRABP2 (cellular retinoic acid binding protein 2)
- CRYAB (crystallin alpha B)
- CTSD (cathepsin D)
- CYP1B1 (cytochrome P450 family 1 subfamily B member 1)
- CYP51A1 (cytochrome P450 family 51 subfamily A member 1)
- DDIT3 (DNA damage inducible transcript 3)
- DHCR7 (7-dehydrocholesterol reductase)
- EBP (EBP cholestenol delta-isomerase)
- EGR1 (early growth response 1)
- ENO2 (enolase 2)
- FADS1 (fatty acid desaturase 1)
- FADS2 (fatty acid desaturase 2)
- FAM50A (family with sequence similarity 50 member A)
- FCGR2B (Fc gamma receptor IIb)
- FDFT1 (farnesyl-diphosphate farnesyltransferase 1)
- FGR (FGR proto-oncogene, Src family tyrosine kinase)
- FTH1 (ferritin heavy chain 1)
- GADD45A (growth arrest and DNA damage inducible alpha)
- GALNT6 (polypeptide N-acetylgalactosaminyltransferase 6)
- GNPDA1 (glucosamine-6-phosphate deaminase 1)
- GOLGA8H (golgin A8 family member H)
- GPM6B (glycoprotein M6B)
- GPNMB (glycoprotein nmb)
- H2AC8 (H2A clustered histone 8)
- H2BC12 (H2B clustered histone 12)
- H2BC12L (H2B clustered histone 12 like)
- H2BC5 (H2B clustered histone 5)
- H2BC7 (H2B clustered histone 7)
- H2BC8 (H2B clustered histone 8)
- HERC5 (HECT and RLD domain containing E3 ubiquitin protein ligase 5)
- HMGCR (3-hydroxy-3-methylglutaryl-CoA reductase)
- HMOX1 (heme oxygenase 1)
- HSPA6 (heat shock protein family A (Hsp70) member 6)
- HTATIP2 (HIV-1 Tat interactive protein 2)
- IL17RB (interleukin 17 receptor B)
- IL32 (interleukin 32)
- INSIG1 (insulin induced gene 1)
- KLF11 (KLF transcription factor 11)
- KLF6 (KLF transcription factor 6)
- KLK5 (kallikrein related peptidase 5)
- LCP1 (lymphocyte cytosolic protein 1)
- LDLR (low density lipoprotein receptor)
- LOC220594
- LSS (lanosterol synthase)
- MAFB (MAF bZIP transcription factor B)
- MCOLN1 (mucolipin TRP cation channel 1)
- MPP1 (MAGUK p55 scaffold protein 1)
- MSMO1 (methylsterol monooxygenase 1)
- NEU1 (neuraminidase 1)
- NFATC3 (nuclear factor of activated T cells 3)
- NPC1 (NPC intracellular cholesterol transporter 1)
- NPL (N-acetylneuraminate pyruvate lyase)
- P2RX4 (purinergic receptor P2X 4)
- P4HA2 (prolyl 4-hydroxylase subunit alpha 2)
- P4HTM (prolyl 4-hydroxylase, transmembrane)
- PAK1 (p21 (RAC1) activated kinase 1)
- PDZK1IP1 (PDZK1 interacting protein 1)
- PEPD (peptidase D)
- PLEKHB1 (pleckstrin homology domain containing B1)
- POMZP3 (POM121 and ZP3 fusion)
- PSRC1 (proline and serine rich coiled-coil 1)
- QPRT (quinolinate phosphoribosyltransferase)
- RAB29 (RAB29, member RAS oncogene family)
- RBM6 (RNA binding motif protein 6)
- RHOQ (ras homolog family member Q)
- RRAGD (Ras related GTP binding D)
- SCD (stearoyl-CoA desaturase)
- SCGB1D2 (secretoglobin family 1D member 2)
- SCGB2A2 (secretoglobin family 2A member 2)
- SIDT2 (SID1 transmembrane family member 2)
- SLC1A4 (solute carrier family 1 member 4)
- SLC6A8 (solute carrier family 6 member 8)
- SNX10 (sorting nexin 10)
- SPINK1 (serine peptidase inhibitor Kazal type 1)
- SQLE (squalene epoxidase)
- STX3 (syntaxin 3)
- STXBP2 (syntaxin binding protein 2)
- TPP1 (tripeptidyl peptidase 1)
- TSC22D3 (TSC22 domain family member 3)
- TUBB2A (tubulin beta 2A class IIa)
- UAP1L1 (UDP-N-acetylglucosamine pyrophosphorylase 1 like 1)
- VAT1 (vesicle amine transport 1)
- VDAC1 (voltage dependent anion channel 1)
- WIPI1 (WD repeat domain, phosphoinositide interacting 1)
- ZNF589 (zinc finger protein 589)
- ZNF91 (zinc finger protein 91)

Down-regulated or lower (154):
ABCC3, ADH1B, AGR2, AHR, AKAP12, AKR1C1, AKR1C2, ALCAM, ALDH3A1, AMIGO2, APLP2, ARHGAP29, ARHGDIB, ASPH, AUTS2, AXL, BACH2, BAMBI, C3, C4BPA, C5, C7, CADM1, CAVIN2, CCN2,
CCND3, CCNE2, CD24, CD93, CDH11, CDK1, CEACAM6, CFH, CIRBP, CLU, COL1A2, COL3A1, COL6A3, CP, CRIM1, CRYM, CSGALNACT1, CXCL10, CXCL9, CYB5A, CYP24A1, DHRS3, DKK1, DKK3, DLC1,
DLK1, DMAC2L, EAPP, EDN1, EFEMP1, EMP1, EPS8, ERG, ETS2, F2R, FGA, FGG, FHL1, FLRT3, FN1, GLUD1, GNG11, GPRC5A, GPX2, H4C3, HES1, HOPX, ID1, ID3, IFI44L,
IGFBP1, IGFBP3, IGFBP5, IGFBP6, IGFBP7, IGHM, IGSF3, IL1R1, INHBB, INPP4B, IRS1, JAG1, KRT7, LAMB1, LBH, LIMCH1, LRRC17, LRRN3, LTBP1, LTBP2, LXN, MATN2, MET, MGP, MTUS1,
MYCBP, NEDD9, NFIB, NR2F1, NR2F2, NRIP1, NRP1, PALLD, PDE4B, PDGFRA, PEG10, PFKFB3, PLAT, POLR2L, PON3, PPP1R3C, PRKAR2B, PRSS23, PSD3, PTGS2, RGCC, RRM2, SCEL, SCGB1A1, SFTPB,
SIK1, SLC16A4, SNAP25, SNCAIP, SOX11, SOX4, SPARCL1, SRGN, ST3GAL5, SULF1, TCF4, TCIM, TFPI, TFPI2, TGFB2, TGFBR2, TGM2, THBD, THBS1, TM4SF1, TMEM123, TNC, TNFSF10, TNS3, TSPAN13,
UCHL1, WFDC2, WNT5A, WWTR1
